# TULP1

Organism: Homo sapiens
Source: CM4AI KOLF21J CRISPRi Gene Perturbation Atlas, Harmonizome

Up-regulated genes (241):
ERMN, HLA-DOB, NOS3, RSPH10B, GPAT3, FASN, PRAM1, CNGB3, PLVAP, CFAP126, TGM5, GRXCR2, SCN4A, NR1H4, MAGEB17, TRIM74, IL1B, ANKDD1A, MARCOL, NSUN7, SYNGR4, AKR1C2, GPR52, APOBEC2, TECR,
AP5M1, SPAAR, ETV3L, CHRD, OR4D1, DMBX1, TMPRSS12, ZNF703, UQCRB, LRRK2, DENND1C, PCDHGA12, OR51A4, RBBP9, KATNAL2, COXFA4L3, PRG2, IL23R, ANKRD63, REN, SCGB1A1, PELI3, UTS2R, LRRC10B, TMPRSS11F,
IBSP, CD5, IL2RB, B4GALNT1, LRRIQ1, KCNU1, AIFM3, TCEA1, FBLN7, FPR1, SLC6A18, CNTNAP4, POTEI, ARL5C, OR10A3, DAW1, CLRN1, CHRNB3, FBXO39, SLC11A1, MTOR, CYP2D6, TPPP2, NTRK2, VTN,
SLC36A2, DEFB108B, ISM2, TYR, RLN1, RAB5C, CD53, NUTM2B, CEP83, IL22RA1, IRX1, WNT7A, HPR, IL1R2, DPPA3, DYNAP, APOF, GFRA1, EIF4E1B, PITX3, EBNA1BP2, FAM25C, TDRP, FOXP3, TRPV6,
TG, ICA1L, ALPG, NAT2, TEX12, NPAS4, ULBP1, OVOL3, GATA4, APOA1, FGF21, ADAD2, ROM1, SULT1B1, SLC7A3, TTC39C, PENK, ZNF726, GSTT2, TOP3A, RBM24, PLPP4, SLC51B, RNF39, ESPL1,
SEC24B, PRSS33, TDRD9, ZNF354C, FRMPD2, ENTHD1, ZNF189, WEE2, TUBGCP4, ATP11C, SEMA6D, GOLGA8K, CLEC12A, PAAF1, FZD1, XAGE3, MZB1, GPR22, ARL11, DLK2, UMODL1, FLACC1, H2AC1, IER5L, ZNF664,
COL9A2, MKRN3, DBX2, IFTAP, ELF4, ITGA8, CHRDL2, POU2F1, C11orf97, IMMP2L, SAG, PF4V1, SMKR1, TRIM73, COL22A1, CDC42EP5, GCOM1, SLC2A1, BARX2, TMEM176A, SLC38A8, GLYATL1B, ITGA11, MARVELD1, LIPH,
SLC39A12, PECAM1, IL4, SLC6A7, MS4A6E, GRM6, GATA6, FAM135B, SLC30A2, SPACA3, AFG3L2, SAMD7, GJA9, NRGN, CANX, BFSP2, RGPD1, CYFIP1, DMRT1, IHO1, RGS7BP, MUC5B, LUZP4, FSHR, PLIN4,
C20orf203, FCER1G, TRARG1, EHF, RGS8, SYCP2, TRPC7, QRFP, PCDHGA2, AVPR2, RIN2, MBD3L3, ZNF565, RGCC, KCNK9, FKRP, OTOP3, SAFB2, ODAD4, MTMR11, DGKK, ITGB1BP2, GOLGA6C, FBP2, DCST2,
GTSF1, IZUMO3, PCDHB14, TICAM1, FIGLA, GNRH2, CDKN2C, HNRNPA1L2, KLHDC8A, ARHGAP36, FPR2, XKR3, HIGD1C, SPEF1, LYG1, TFF3
